Set: CPC006 RMGI 6H-ag14361-25.0
Species: Homo sapiens
Database: Enrichr library LINCS L1000 Chem Pert
Set type: genes differentially expressed after treatment with a drug or compound
Resource: https://clue.io/

Up-regulated or higher (76):
- INPP5D (inositol polyphosphate-5-phosphatase D)
- PTPN6 (protein tyrosine phosphatase non-receptor type 6)
- NVL (nuclear VCP like)
- ATXN2L (ataxin 2 like)
- TDRD3 (tudor domain containing 3)
- ANXA2P1 (annexin A2 pseudogene 1)
- HTRA1 (HtrA serine peptidase 1)
- BBS7 (Bardet-Biedl syndrome 7)
- CYP1A2 (cytochrome P450 family 1 subfamily A member 2)
- CCDC92 (coiled-coil domain containing 92)
- ATP6V0A1 (ATPase H+ transporting V0 subunit a1)
- KCNA10 (potassium voltage-gated channel subfamily A member 10)
- ACAA2 (acetyl-CoA acyltransferase 2)
- NPHP4 (nephrocystin 4)
- APOOL (apolipoprotein O like)
- EIF3M (eukaryotic translation initiation factor 3 subunit M)
- DCAF11 (DDB1 and CUL4 associated factor 11)
- PRDM16 (PR/SET domain 16)
- BAZ2A (bromodomain adjacent to zinc finger domain 2A)
- DPT (dermatopontin)
- NR0B2 (nuclear receptor subfamily 0 group B member 2)
- EIF3G (eukaryotic translation initiation factor 3 subunit G)
- HUNK (hormonally up-regulated Neu-associated kinase)
- AMDHD2 (amidohydrolase domain containing 2)
- PTMA (prothymosin alpha)
- KIF18B (kinesin family member 18B)
- CTSZ (cathepsin Z)
- TOR1AIP1 (torsin 1A interacting protein 1)
- CPSF7 (cleavage and polyadenylation specific factor 7)
- EFNA4 (ephrin A4)
- BIRC5 (baculoviral IAP repeat containing 5)
- BMP10 (bone morphogenetic protein 10)
- COPZ1 (coat protein complex I subunit zeta 1)
- KIF17 (kinesin family member 17)
- BMAL1 (basic helix-loop-helix ARNT like 1)
- AGRN (agrin)
- CYP51A1 (cytochrome P450 family 51 subfamily A member 1)
- CD164 (CD164 molecule)
- KRT84 (keratin 84)
- ADRB2 (adrenoceptor beta 2)
- ATP2A3 (ATPase sarcoplasmic/endoplasmic reticulum Ca2+ transporting 3)
- NALF2 (NALCN channel auxiliary factor 2)
- PIK3R3 (phosphoinositide-3-kinase regulatory subunit 3)
- C11orf71 (chromosome 11 open reading frame 71)
- ELF4 (E74 like ETS transcription factor 4)
- CBLL1 (Cbl proto-oncogene like 1)
- DHX9 (DExH-box helicase 9)
- ARHGEF17 (Rho guanine nucleotide exchange factor 17)
- ARHGAP35 (Rho GTPase activating protein 35)
- NR0B1 (nuclear receptor subfamily 0 group B member 1)
- NR4A3 (nuclear receptor subfamily 4 group A member 3)
- KAT8 (lysine acetyltransferase 8)
- NCAPD2 (non-SMC condensin I complex subunit D2)
- ITM2B (integral membrane protein 2B)
- SYNRG (synergin gamma)
- TG (thyroglobulin)
- ULK2 (unc-51 like autophagy activating kinase 2)
- NRSN2 (neurensin 2)
- DDX27 (DEAD-box helicase 27)
- GPC1 (glypican 1)
- CCL17 (C-C motif chemokine ligand 17)
- YRDC (yrdC N6-threonylcarbamoyltransferase domain containing)
- NPRL3 (NPR3 like, GATOR1 complex subunit)
- DPYSL4 (dihydropyrimidinase like 4)
- NRTN (neurturin)
- KLF2 (KLF transcription factor 2)
- GATA3 (GATA binding protein 3)
- ITCH (itchy E3 ubiquitin protein ligase)
- ADCK2 (aarF domain containing kinase 2)
- DLEC1 (DLEC1 cilia and flagella associated protein)
- BCKDHB (branched chain keto acid dehydrogenase E1 subunit beta)
- COCH (cochlin)
- LSM14A (LSM14A mRNA processing body assembly factor)
- HUS1 (HUS1 checkpoint clamp component)
- FGFR3 (fibroblast growth factor receptor 3)
- AQP5 (aquaporin 5)

Down-regulated or lower (76):
A1CF, AAK1, ACAA1, ADRA1A, AICDA, AMACR, ANKRD36BP2, APEH, ARHGAP33, ASB4, BBS4, BMP15, C1orf50, CA12, CA4, CALML4, CASKIN2, CBR3, CCHCR1, CCKAR, CD59, CENPC, CEP83, CHIC2, CHMP6,
CIAO3, CNIH1, CPNE6, CTRB2, CTTN, CYP2C9, DIAPH1, DNAJB4, DNTTIP2, DR1, EIF2B3, EIF4B, EIF5A, ELL2, EML3, EVL, EXTL3, FKBP4, FZD7, GAB1, GAD1, HBB, HDAC6, HEBP1, HEY1,
HFE, HLF, HLTF, HTATSF1, IFNA2, IGFBP1, INPP1, IPO13, KLHL21, LMF2, MAMLD1, MBOAT7, MRPL19, NRG1, PAX8, RBM15B, RUVBL1, SLC38A6, STAT5B, STX1A, TLCD3A, TMEM230, TWF2, ZNF821, ZNF83,
ZNF862
